Organism: Homo sapiens
Source: Enrichr library LINCS L1000 Chem Pert
Set type: genes differentially expressed after treatment with a drug or compound
Resource: https://clue.io/

Up-regulated or higher (89):
- ABCA1 (ATP binding cassette subfamily A member 1)
- CYP2E1 (cytochrome P450 family 2 subfamily E member 1)
- ERGIC3 (ERGIC and golgi 3)
- ADH5 (alcohol dehydrogenase 5 (class III), chi polypeptide)
- NPRL3 (NPR3 like, GATOR1 complex subunit)
- STK10 (serine/threonine kinase 10)
- GYS1 (glycogen synthase 1)
- PTK2B (protein tyrosine kinase 2 beta)
- NOC2L (NOC2 like nucleolar associated transcriptional repressor)
- SYNGR3 (synaptogyrin 3)
- ITCH (itchy E3 ubiquitin protein ligase)
- CLN3 (CLN3 lysosomal/endosomal transmembrane protein, battenin)
- HOMER2 (homer scaffold protein 2)
- CCL25 (C-C motif chemokine ligand 25)
- AMZ2 (archaelysin family metallopeptidase 2)
- PRR14 (proline rich 14)
- PMM2 (phosphomannomutase 2)
- CYLD (CYLD lysine 63 deubiquitinase)
- ASRGL1 (asparaginase and isoaspartyl peptidase 1)
- CDH3 (cadherin 3)
- CRBN (cereblon)
- HBB (hemoglobin subunit beta)
- SCYL3 (SCY1 like pseudokinase 3)
- ARID5B (AT-rich interaction domain 5B)
- B3GALT1 (beta-1,3-galactosyltransferase 1)
- C2orf68 (chromosome 2 open reading frame 68)
- ESR1 (estrogen receptor 1)
- BNC2 (basonuclin zinc finger protein 2)
- TBC1D1 (TBC1 domain family member 1)
- AMDHD2 (amidohydrolase domain containing 2)
- SPAG7 (sperm associated antigen 7)
- ANKRD12 (ankyrin repeat domain 12)
- PRPF18 (pre-mRNA processing factor 18)
- IQSEC3 (IQ motif and Sec7 domain ArfGEF 3)
- USP14 (ubiquitin specific peptidase 14)
- KANSL1L (KAT8 regulatory NSL complex subunit 1 like)
- ARF6 (ARF GTPase 6)
- DTL (denticleless E3 ubiquitin protein ligase adapter)
- EP300 (EP300 lysine acetyltransferase)
- LOC100170939
- PTPN21 (protein tyrosine phosphatase non-receptor type 21)
- C11orf71 (chromosome 11 open reading frame 71)
- SYNRG (synergin gamma)
- CYP2W1 (cytochrome P450 family 2 subfamily W member 1)
- MBNL2 (muscleblind like splicing regulator 2)
- CCKAR (cholecystokinin A receptor)
- SNCA (synuclein alpha)
- SLC27A3 (solute carrier family 27 member 3)
- ERLIN1 (ER lipid raft associated 1)
- CDHR1 (cadherin related family member 1)
- METTL4 (methyltransferase 4, N6-adenosine)
- RPAP1 (RNA polymerase II associated protein 1)
- PPFIBP2 (PPFIB scaffold protein 2)
- SH3BP5 (SH3 domain binding protein 5)
- CD40 (CD40 molecule)
- UBQLN2 (ubiquilin 2)
- PROS1 (protein S)
- FBXL12 (F-box and leucine rich repeat protein 12)
- AMT (aminomethyltransferase)
- MVB12B (multivesicular body subunit 12B)
- KCND3 (potassium voltage-gated channel subfamily D member 3)
- CBLL1 (Cbl proto-oncogene like 1)
- ACAA2 (acetyl-CoA acyltransferase 2)
- CACNG5 (calcium voltage-gated channel auxiliary subunit gamma 5)
- DDX18 (DEAD-box helicase 18)
- AASS (aminoadipate-semialdehyde synthase)
- IFNGR1 (interferon gamma receptor 1)
- OGFOD1 (2-oxoglutarate and iron dependent oxygenase domain containing 1)
- CD81 (CD81 molecule)
- ABAT (4-aminobutyrate aminotransferase)
- ITGA8 (integrin subunit alpha 8)
- CASKIN2 (CASK interacting protein 2)
- ADGRE5 (adhesion G protein-coupled receptor E5)
- BAG4 (BAG cochaperone 4)
- CNOT6 (CCR4-NOT transcription complex subunit 6)
- APBB2 (amyloid beta precursor protein binding family B member 2)
- MAP2K4 (mitogen-activated protein kinase kinase 4)
- ACTG1 (actin gamma 1)
- EAF2 (ELL associated factor 2)
- ALDOB (aldolase, fructose-bisphosphate B)
- ULK2 (unc-51 like autophagy activating kinase 2)
- ATP2B1 (ATPase plasma membrane Ca2+ transporting 1)
- CRIPT (CXXC repeat containing interactor of PDZ3 domain)
- PRCP (prolylcarboxypeptidase)
- ALMS1 (ALMS1 centrosome and basal body associated protein)
- NEBL (nebulette)
- H2BC8 (H2B clustered histone 8)
- LOXL1 (lysyl oxidase like 1)
- LAP3 (leucine aminopeptidase 3)

Down-regulated or lower (44):
- ERG (ETS transcription factor ERG)
- PAK4 (p21 (RAC1) activated kinase 4)
- PUM2 (pumilio RNA binding family member 2)
- ACAT1 (acetyl-CoA acetyltransferase 1)
- DYNLL1 (dynein light chain LC8-type 1)
- ALDH6A1 (aldehyde dehydrogenase 6 family member A1)
- RSRP1 (arginine and serine rich protein 1)
- BZW1 (basic leucine zipper and W2 domains 1)
- AHCYL2 (adenosylhomocysteinase like 2)
- GABBR1 (gamma-aminobutyric acid type B receptor subunit 1)
- FLJ11292
- APBB2 (amyloid beta precursor protein binding family B member 2)
- ATP2A3 (ATPase sarcoplasmic/endoplasmic reticulum Ca2+ transporting 3)
- SATB1 (SATB homeobox 1)
- DPT (dermatopontin)
- RALA (RAS like proto-oncogene A)
- DAXX (death domain associated protein)
- ATP6V1D (ATPase H+ transporting V1 subunit D)
- DNAJA2 (DnaJ heat shock protein family (Hsp40) member A2)
- DNAJC4 (DnaJ heat shock protein family (Hsp40) member C4)
- LSM14A (LSM14A mRNA processing body assembly factor)
- CAPRIN1 (cell cycle associated protein 1)
- EIF4EBP1 (eukaryotic translation initiation factor 4E binding protein 1)
- PHGDH (phosphoglycerate dehydrogenase)
- ELAVL1 (ELAV like RNA binding protein 1)
- MTCL1 (microtubule crosslinking factor 1)
- ST3GAL5 (ST3 beta-galactoside alpha-2,3-sialyltransferase 5)
- CCR4 (C-C motif chemokine receptor 4)
- DNPH1 (2'-deoxynucleoside 5'-phosphate N-hydrolase 1)
- WIPF2 (WAS/WASL interacting protein family member 2)
- GUCY1A2 (guanylate cyclase 1 soluble subunit alpha 2)
- ARTN (artemin)
- COPB2 (coat protein complex I subunit beta 2)
- TIMM17B (translocase of inner mitochondrial membrane 17B)
- KPLCE (KPRP N-terminal and LCE C-terminal like protein)
- LDAH (lipid droplet associated hydrolase)
- ABHD5 (abhydrolase domain containing 5, lysophosphatidic acid acyltransferase)
- DSCR4 (Down syndrome critical region 4)
- GPRASP3 (G protein-coupled receptor associated sorting protein family member 3)
- CCND3 (cyclin D3)
- MYL9 (myosin light chain 9)
- NKAPD1 (NKAP domain containing 1)
- DR1 (down-regulator of transcription 1)
- ADCK2 (aarF domain containing kinase 2)

Gene list: CPC014 MCF7 24H-stock2s-79598-10.0
